Organism: Homo sapiens
Source: Enrichr library HDSigDB Human 2021
Set type: gene signatures collected for Huntington's disease research
Resource: https://www.hdinhd.org/

Genes (49):
ATP5F1E ATP5F1EP2 BAX CCDC9 DDRGK1 EPOP H1-4 H1-5 H2BC13 H2BC18 H2BC5 H3C13 H3C14 H3C15 H3C2 H4C1 H4C11 H4C12 H4C13 H4C14 H4C15 H4C16 H4C2 H4C3 H4C4
H4C5 H4C6 H4C8 H4C9 LARS2 MALAT1 MIEF2 NDUFB7 NR4A2 PAF1 POLR2L PSEN2 RING1 RMRP RN7SK RNR2 RNY1 RPPH1 SERTAD1 SNRNP70 TMEM259 UPF3A ZCRB1 ZFYVE27

Gene set: Genes Up-Regulated In Selisistat Treated STHdhQ111 Vs Control GSE129143
Study: GSE129143
